Organism: Homo sapiens
Source: CM4AI KOLF21J CRISPRi Gene Perturbation Atlas, Harmonizome

Up-regulated genes (267):
ABCA9, ABCD1, ABLIM3, ACE2, ACTR2, ADAM29, ADAM7, ADGRE3, ADGRE5, AGO2, AMIGO1, ANKRD33, ANKRD55, AP3B2, ARG1, ARG2, ARID3A, ARSH, ASTL, ATG7, B3GALT2, BAHCC1, BBS5, BHMT, BTBD16,
BTNL3, BTNL8, BTNL9, C19orf84, C1orf87, C1QL2, C2orf68, C4BPA, CA9, CASQ1, CASS4, CCL3, CCL5, CD3D, CD53, CDH17, CDK10, CDKN2A, CENPA, CENPC, CENPT, CFAP144, CFAP96, CHL1, CHRNA1,
CKM, CLDN1, CLRN1, CNIH1, CRYBB3, CYP2A13, CYP3A43, CYREN, DBNDD1, DBP, DDTL, DEK, DEPTOR, DHDH, DHRS12, DHRS2, DKK1, DLK1, DMP1, DNAAF8, DNAJC5G, DNLZ, DPEP1, DUSP26, EBF2,
ELAVL4, EPHX4, EPO, F2RL3, FAIM2, FAM107A, FAM171A1, FAM209A, FBXO32, FCGBP, FEM1C, FGFBP1, FGFBP2, FHOD1, FLT4, FNDC1, FNDC8, FOLR1, FOXA3, FUT4, FXYD3, GABRA6, GALNT5, GALP, GATA3,
GDF10, GDNF, GGN, GJB5, GLYATL1B, GPR146, GPR150, GPR75, GRIN3A, GRP, GUF1, HCK, HDDC2, HEPHL1, HGF, HKDC1, HLA-DQA1, HLA-DRB1, HPX, HSPA5, IL11, IL17RE, IL37, ILDR1, IQCF3,
IQCN, IRF7, ITFG1, KCND1, KCNE4, KISS1, LIME1, LMAN2, LOC122526780, LOC124900192, LRRK2, LRRTM2, LST1, LYG1, MAP10, MARCOL, MBD4, MC5R, MFNG, MROH5, MRPL18, MS4A15, MSANTD4, MTRES1, MYLK2,
MYZAP, NANOS3, NDUFB10, NFE2, NLRP10, NOTCH2NLB, NPFF, NRAP, NTRK2, OLIG1, OR14A16, OR2A5, OR5B2, OR7D2, P2RX1, P2RY8, PALMD, PANO1, PAPOLB, PAWR, PBDC1, PCDHA6, PCDHB10, PCDHB11, PDC,
PDE4B, PDE6G, PELP1, PERP, PEX11G, PFKFB4, PIWIL4, PKHD1L1, PLCZ1, PNPLA1, PORCN, POTEF, POTEJ, PPP1R3D, PRDM13, PRG2, PSCA, PSG3, PSTK, PTMA, PTPRQ, PTX3, RABGAP1L, RAC2, RAG1,
RAMP1, RASSF10, RBM25, RHEX, RNASEL, RNF112, ROBO4, RPH3AL, RRAD, RUMY3, RXFP2, S100Z, SCARF1, SCN3A, SCNN1D, SCRG1, SHD, SLC17A6, SLC26A9, SLC36A2, SLC4A9, SLF2, SNPH, SPI1, SPMIP3,
SRGN, SSX2IP, STAP1, STMP1, SYNDIG1L, SYNE2, TACR2, TBC1D30, TBKBP1, TCHH, TDRD6, TEX48, TGM3, TLK1, TLR5, TMED10, TMEM151A, TMEM176A, TMEM191C, TOMM7, TPBG, TRABD, TREH, TRNAU1AP, TRPV5,
TSPAN19, TTC36, TUBA4B, UGT1A9, UPB1, VWA7, WDR12, WDR20, YTHDC2, ZNF441, ZNF503, ZNF534, ZNF770, ZNF831, ZNF98, ZSCAN21, ZXDB

Silenced gene: TRIM26
